dexamethasone-374
Homo sapiens, Harmonizome dataset CMAP Signatures of Differentially Expressed Genes for Small Molecules

Set type: small molecule perturbation
Association: gene-small molecule associations by differential expression of gene following small molecule perturbation
Measurement: gene expression by microarray

Increased expression (99):
- SFXN3 (sideroflexin 3)
- TGM5 (transglutaminase 5)
- TNK2 (tyrosine kinase non receptor 2)
- CTC1 (CST telomere replication complex component 1)
- C1orf159 (chromosome 1 open reading frame 159)
- GIMAP5 (GTPase, IMAP family member 5)
- STX7 (syntaxin 7)
- SENP3 (SUMO specific peptidase 3)
- SLC16A3 (solute carrier family 16 member 3)
- VDR (vitamin D receptor)
- ZNF460 (zinc finger protein 460)
- PRKAR1B (protein kinase cAMP-dependent type I regulatory subunit beta)
- BCL7C (BAF chromatin remodeling complex subunit BCL7C)
- NXPH3 (neurexophilin 3)
- MC4R (melanocortin 4 receptor)
- SH2B2 (SH2B adaptor protein 2)
- SZRD1 (SUZ RNA binding domain containing 1)
- KREMEN2 (kringle containing transmembrane protein 2)
- LPP (LIM domain containing preferred translocation partner in lipoma)
- CD82 (CD82 molecule)
- CLDN15 (claudin 15)
- ODAD2 (outer dynein arm docking complex subunit 2)
- HTR6 (5-hydroxytryptamine receptor 6)
- PSIP1 (PC4 and SRSF1 interacting protein 1)
- CACNG4 (calcium voltage-gated channel auxiliary subunit gamma 4)
- RIN2 (Ras and Rab interactor 2)
- ATP5MG (ATP synthase membrane subunit g)
- CUL4B (cullin 4B)
- SLC6A12 (solute carrier family 6 member 12)
- SYT2 (synaptotagmin 2)
- CNPPD1 (cyclin Pas1/PHO80 domain containing 1)
- CEACAM21 (CEA cell adhesion molecule 21)
- CHRNA3 (cholinergic receptor nicotinic alpha 3 subunit)
- ZMYM4 (zinc finger MYM-type containing 4)
- SLC26A2 (solute carrier family 26 member 2)
- SLC66A3 (solute carrier family 66 member 3)
- ARMC7 (armadillo repeat containing 7)
- IL11 (interleukin 11)
- LRP3 (LDL receptor related protein 3)
- SSB (small RNA binding exonuclease protection factor La)
- MTARC1 (mitochondrial amidoxime reducing component 1)
- IL12RB1 (interleukin 12 receptor subunit beta 1)
- GRB10 (growth factor receptor bound protein 10)
- PEX7 (peroxisomal biogenesis factor 7)
- GSK3A (glycogen synthase kinase 3 alpha)
- BICD2 (BICD cargo adaptor 2)
- CHRNB1 (cholinergic receptor nicotinic beta 1 subunit)
- GTPBP2 (GTP binding protein 2)
- ALDH6A1 (aldehyde dehydrogenase 6 family member A1)
- CDH6 (cadherin 6)
- EPOR (erythropoietin receptor)
- COX5B (cytochrome c oxidase subunit 5B)
- DAB2 (DAB adaptor protein 2)
- EGLN3 (egl-9 family hypoxia inducible factor 3)
- KLHL35 (kelch like family member 35)
- KLHL28 (kelch like family member 28)
- GADD45A (growth arrest and DNA damage inducible alpha)
- OTUD3 (OTU deubiquitinase 3)
- GABBR1 (gamma-aminobutyric acid type B receptor subunit 1)
- ZNF821 (zinc finger protein 821)
- DUS2 (dihydrouridine synthase 2)
- RANBP10 (RAN binding protein 10)
- AMFR (autocrine motility factor receptor)
- RAPGEFL1 (Rap guanine nucleotide exchange factor like 1)
- HCFC1R1 (host cell factor C1 regulator 1)
- CDK5RAP2 (CDK5 regulatory subunit associated protein 2)
- SETD2 (SET domain containing 2, histone lysine methyltransferase)
- DXO (decapping exoribonuclease)
- MTFR1 (mitochondrial fission regulator 1)
- FSD1 (fibronectin type III and SPRY domain containing 1)
- WWOX (WW domain containing oxidoreductase)
- UQCC1 (ubiquinol-cytochrome c reductase complex assembly factor 1)
- DELE1 (DAP3 binding cell death enhancer 1)
- MS4A6A (membrane spanning 4-domains A6A)
- SGSH (N-sulfoglucosamine sulfohydrolase)
- BTG3 (BTG anti-proliferation factor 3)
- BCL11B (BCL11 transcription factor B)
- GSTCD (glutathione S-transferase C-terminal domain containing)
- KDELR3 (KDEL endoplasmic reticulum protein retention receptor 3)
- MAP4K5 (mitogen-activated protein kinase kinase kinase kinase 5)
- MACROH2A2 (macroH2A.2 histone)
- LOC100127972
- CXCR4 (C-X-C motif chemokine receptor 4)
- PEPD (peptidase D)
- ELMO3 (engulfment and cell motility 3)
- UBE3A (ubiquitin protein ligase E3A)
- MVP (major vault protein)
- RGS3 (regulator of G protein signaling 3)
- ELAVL4 (ELAV like RNA binding protein 4)
- SIGMAR1 (sigma receptor chaperone 1)
- MOCS2 (molybdenum cofactor synthesis 2)
- GLS (glutaminase)
- THY1 (Thy-1 cell surface antigen)
- PRDM11 (PR/SET domain 11)
- RUNX1 (RUNX family transcription factor 1)
- CDC37L1 (cell division cycle 37 like 1, HSP90 cochaperone)
- TRIO (trio Rho guanine nucleotide exchange factor)
- SLC8B1 (solute carrier family 8 member B1)
- METTL25B (methyltransferase like 25B)

Decreased expression (99):
- SLC34A2 (solute carrier family 34 member 2)
- ZNHIT2 (zinc finger HIT-type containing 2)
- KLRK1 (killer cell lectin like receptor K1)
- ARG1 (arginase 1)
- TMEM176A (transmembrane protein 176A)
- PPEF1 (protein phosphatase with EF-hand domain 1)
- DLL3 (delta like canonical Notch ligand 3)
- MYOM2 (myomesin 2)
- HDAC11 (histone deacetylase 11)
- MYBPC3 (myosin binding protein C3)
- MUC2 (mucin 2, oligomeric mucus/gel-forming)
- AZU1 (azurocidin 1)
- H1-3 (H1.3 linker histone, cluster member)
- SRD5A2 (steroid 5 alpha-reductase 2)
- GABPA (GA binding protein transcription factor subunit alpha)
- TEDC2 (tubulin epsilon and delta complex 2)
- SCGN (secretagogin, EF-hand calcium binding protein)
- DLK2 (delta like non-canonical Notch ligand 2)
- PF4 (platelet factor 4)
- CD5 (CD5 molecule)
- MON1B (MON1 vesicular trafficking associated B)
- CCR5 (C-C motif chemokine receptor 5)
- APBA1 (amyloid beta precursor protein binding family A member 1)
- CIDEA (cell death inducing DFFA like effector a)
- DGCR11 (DiGeorge syndrome critical region gene 11)
- GMEB1 (glucocorticoid modulatory element binding protein 1)
- PFKFB1 (6-phosphofructo-2-kinase/fructose-2,6-biphosphatase 1)
- FAM106A (family with sequence similarity 106 member A)
- TINAGL1 (tubulointerstitial nephritis antigen like 1)
- RNF141 (ring finger protein 141)
- FBXO40 (F-box protein 40)
- ARR3 (arrestin 3)
- IL19 (interleukin 19)
- INE1 (inactivation escape 1)
- CD38 (CD38 molecule)
- MAGEC2 (MAGE family member C2)
- CA7 (carbonic anhydrase 7)
- BYSL (bystin like)
- PLAAT3 (phospholipase A and acyltransferase 3)
- OPRPN (opiorphin prepropeptide)
- LINC00574 (long independently transcribed non-coding RNA 574)
- PENK (proenkephalin)
- FKTN (fukutin)
- HSD17B3 (hydroxysteroid 17-beta dehydrogenase 3)
- UNC93B1 (unc-93B1 regulator of TLR signaling)
- ACTG2 (actin gamma 2, smooth muscle)
- NSG2 (neuronal vesicle trafficking associated 2)
- CLCA1 (chloride channel accessory 1)
- ASIC4 (acid sensing ion channel subunit family member 4)
- NCS1 (neuronal calcium sensor 1)
- MXRA5 (matrix remodeling associated 5)
- SLC1A2 (solute carrier family 1 member 2)
- NRAP (nebulin related anchoring protein)
- SMPD2 (sphingomyelin phosphodiesterase 2)
- MAL (mal, T cell differentiation protein (MAL blood group))
- SLC9A5 (solute carrier family 9 member A5)
- EVPL (envoplakin)
- GAL3ST4 (galactose-3-O-sulfotransferase 4)
- CSTA (cystatin A)
- KCNAB3 (potassium voltage-gated channel subfamily A regulatory beta subunit 3)
- TUBA4B (tubulin alpha 4b)
- TASL (TLR adaptor interacting with endolysosomal SLC15A4)
- CCDC81 (coiled-coil domain containing 81)
- H4C7 (H4 clustered histone 7)
- VIPR1 (vasoactive intestinal peptide receptor 1)
- PMEPA1 (prostate transmembrane protein, androgen induced 1)
- GAS8-AS1 (GAS8 antisense RNA 1)
- VEGFD (vascular endothelial growth factor D)
- CYP2B7P (cytochrome P450 family 2 subfamily B member 7, pseudogene)
- MPZ (myelin protein zero)
- PPP1R9A (protein phosphatase 1 regulatory subunit 9A)
- HPGDS (hematopoietic prostaglandin D synthase)
- MYOG (myogenin)
- SCARA3 (scavenger receptor class A member 3)
- CDH17 (cadherin 17)
- MYOC (myocilin)
- CLDN14 (claudin 14)
- STAB2 (stabilin 2)
- SPP2 (secreted phosphoprotein 2)
- ADM2 (adrenomedullin 2)
- POU5F1B (POU class 5 homeobox 1B)
- IL15RA (interleukin 15 receptor subunit alpha)
- CRYAB (crystallin alpha B)
- USP29 (ubiquitin specific peptidase 29)
- PRDM1 (PR/SET domain 1)
- IGLL3P (immunoglobulin lambda like polypeptide 3, pseudogene)
- ZNF358 (zinc finger protein 358)
- MFSD11 (major facilitator superfamily domain containing 11)
- LZTS3 (leucine zipper tumor suppressor family member 3)
- CD180 (CD180 molecule)
- NPTX1 (neuronal pentraxin 1)
- SNORA21 (small nucleolar RNA, H/ACA box 21)
- DMBT1 (deleted in malignant brain tumors 1)
- FANCF (FA complementation group F)
- TM7SF3 (transmembrane 7 superfamily member 3)
- ZNF652 (zinc finger protein 652)
- ERC2-IT1 (ERC2 intronic transcript 1)
- EXOSC9 (exosome component 9)
- CSF1R (colony stimulating factor 1 receptor)
